Gene set: TRIO knockdown 96h MCF7
Species: Homo sapiens
Database: Enrichr library L1000 Kinase and GPCR Perturbations
Set type: genes differentially expressed after knockdown, knockout, mutation or overexpression of the named gene
Resource: https://clue.io/

Up-regulated or higher (300):
EEF1G, CHIA, ARFIP1, IL17A, CTNS, PRKN, CFAP46, TNC, PRO2964, OSBPL7, UBR2, RPL35A, GRAP, WNK1, HSD17B14, CCDC90B, TACR1, CEP43, RBM10, PURG, DMAC2L, DOP1A, CD34, POLR2J4, MAST2,
NR2E3, ARMC9, EDA, BCL2L13, PPP1R15A, LOC92249, TACO1, TGDS, CHST4, POMC, FIS1, DMC1, DNAJC17, GPATCH8, MACF1, COQ8A, NABP1, ATXN7L1, SAFB2, EIF2B2, OGFOD1, PAX2, ZNF136, CDK16, CTDP1,
APOC3, HRH4, ADTRP, PEPD, PPFIA1, ZBTB22, GJA8, CYSLTR1, NOL12, GPR173, IFT54, KLK15, MMP24, C5AR2, NIPAL3, CDH9, FASTKD4, PNISR, SLC19A3, ANKRD36BP2, ADH6, TOP6BL, DNAH17, EMX1, TRD,
H3C1, MBTD1, PFDN6, LAMTOR3, GASK1B, NPHP1, HTR1B, KCNC4, ZNF214, GM2A, ZBED1, NEU3, HEMK1, WLS, RGS3, SNX13, SNX29, CYP2C8, DFFA, DAPK3, HDAC6, VAC14, KRTAP2-4, POU2F1, NUDT7,
TRAV8-3, H2AC16, PCDHA6, PRPS1L1, ZNF675, MSH4, SLC13A1, NR2F6, TARDBP, MACO1, MED12, CASS4, TESK1, CCT8, ASIC2, TOX4, FLJ21369, SIGLEC8, TRPM3, DNAJC28, PCDHA5, CNTN5, TSSK1B, SMG7-AS1, MFN1,
TIMM8B, SLTM, ALX4, ID2B, RFPL1S, CCDC28A, SCAMP5, NPIPB3, BTBD7, SPRYD7, PPP1R37, AP4M1, MAPKBP1, LIMK2, E4F1, GAS6, DESI1, PACC1, ZFR2, ZNF331, ZBTB44, SKIL, ZNF484, ELL, SSR3,
ART1, MSX1, RPS23, ZNF550, SPRED2, FAU, JAK3, PDHX, ZMAT5, LRIT1, CHAT, MTRF1L, DDR1-DT, WNT1, BTC, MYCNOS, INSL6, USE1, ATP6V1E1, SUGP1, NOP10, MORC1, TEX14, ARMC8, ZNF562,
NOVA2, RPL7A, ANGPT2, ZNF362, TRMU, INPP4B, CEBPD, LIPF, LUC7L, FRS2, CDK11A, AGAP2, PAM, KCNK12, XIAP, GLCE, FLJ11292, MCAT, GLO1, HSD17B1, CCDC198, LY6G6E, EPAS1, FASN, TAF10,
ADCY6, SHANK2, TTYH1, C22orf46P, RNF40, ALAS1, RAD52, STAT5B, CCR2, COPS2, SI, REPS1, SRCAP, PSORS1C1, OTUD4, MOBP, AFDN, MTRF1, ZNF268, BPY2, RAB30, TECTA, IFNA2, HCRTR1, EVI5,
IDH3G, EVL, EOLA1, PRMT8, POLR2B, ASMTL-AS1, PIK3C2G, KCNJ5, C11ORF48, SLC28A2, CHD2, B3GALT1, MAGEA8, SEC14L4, SMIM8, EOLA2, CC2D2B, EXO5, GALNT8, ZNF12, CPT2, DNAL4, CD2BP2, PLEKHM1, RTP4,
SMAD5-AS1, SPATA6L, SPHK2, PLG, CDH10, KCNH1, GPR37, IFNA10, LIN28A, MAP7, ANGPT4, KLF12, TRPC6, IFNA5, SERPINC1, PARK7, EFNA2, C9ORF38, HNRNPA3P1, FAM76A, KIAA0753, OR1E1, FOXN2, ISG20L2, NR1H2,
LOC257152, PBOV1, GDF10, SPANXC, ZNF117, H2BC17, SPRY4, SBNO1, DCAF1, ZNF335, RBMXL2, LINC00588, REG3A, PCDHA9, PRPH2, GLRA3, SLC8A2, ABHD6, DDX49, DNASE1, AIRE, PECR, LRP2BP, BEST1, BPTF

Down-regulated or lower (300):
GRB14, HES2, ADGRB1, PSPN, CKAP5, ITGAE, UBR4, USP19, SNW1, CNOT9, BRD3OS, ZNF197, SOAT2, SKP1, TATDN2, TBL1Y, IKZF4, APOE, THADA, NAGPA, HCAR3, PHF8, SETD5, CACNB3, KDM8,
MAGEB1, GABARAPL2, TLX1, PURA, CCSER2, ITGB5, RITA1, SLC6A7, BUB1, DNAJB6, GALK1, FBXO40, STAB2, GPR75, DHTKD1, CTCF, SCN1A, PHEX, AGFG2, TRIM14, VENTX, UBE3B, KLHL9, CTNNAL1, UNC93B1,
YTHDC2, MRPS34, SLC9A1, C16orf95, CRTAP, NME6, MSH6, FSHR, ABI2, USP22, CR2, NCF1C, PARP1, DGCR5, DLX6, ENTPD5, PLK4, HFE, MDN1, NPY5R, NNT, KCMF1, ATP2C1, SCAND2P, PAK1,
FAM171A1, PDSS2, MATR3, TLE1, MPZL1, YY1AP1, POLA2, SLC25A12, TUBB6, UNC119, SNTB2, LMNA, HSDL2, WDR43, LILRA6, DOCK10, TBC1D2, WDCP, ADAM17, PPID, IGHG1, SPOUT1, POFUT1, RIOX2, EZH2,
CLUL1, MFAP3, C14ORF56, DNAJA3, AOC2, GPR25, EIF4G3, SLC22A14, FARP2, NUCKS1, MAP3K1, SCLY, PI4KB, RBM12, PNLIPRP1, CD3G, GTF3C4, SORBS3, INSL3, DPY19L1P1, PRPF18, COX11, TNFRSF11A, LIMS2, TRIP10,
ANKZF1, TMEM184C, LRRC20, PTGS2, SMARCD1, SETD1A, NPPC, GID8, RPLP1, SURF2, TP53TG5, ONECUT2, GRAMD1B, GORASP1, UQCRC1, CPLANE2, TCEA2, HIF1AN, ELK1, INTS7, TADA2A, KIFC3, PARG, MCCC2, ECH1,
CETN3, PXN, COG4, SMC5, OMG, INPP1, MALT1, OLAH, ACADS, TBCCD1, OPRM1, NDRG3, TDP1, CDK4, ANKRD26, POLR2D, OBI1, LSM4, COMT, KYAT1, MLLT11, GPR107, DHX58, CIZ1, TSN,
SPART, GIT2, SLC35D2, MTCH2, MEN1, MAN2B2, KDM3B, H2AC4, KBTBD4, RAD51D, HOXC13, C2orf72, PCDHA2, SP2, BCHE, ZNF639, ZNF510, CIITA, NPAS3, MNX1, CKMT2, ZNHIT6, BIN1, PLCG1, TIMP4,
MYO7A, CSK, PHF2, ICMT, ABCA3, ANKRD34C, TCEAL2, KDSR, SYNE2, PIGF, NSUN6, ATXN1, DNM1, NELFB, GNB5, CAND1, ZMYND11, TIMP1, ALKBH4, RFC2, BCAS3, VIPAS39, CYBC1, PLEKHB1, AGTPBP1,
SMARCA2, BAZ2A, KRT83, CLASP2, TICAM1, CRTC3, SLC16A4, COL4A3, TMEM109, S100A4, ERBB3, CALCOCO2, TARBP2, CYFIP1, PRKAA2, BSCL2, TRIM16, SPG21, TLK2, FOXRED2, INPP5J, CLPP, ESD, APPBP2, WDR6,
ATIC, SLC8B1, FOXO3, STAU1, ZFP37, INTS14, SOX30, PCDHB11, OR5I1, ARSF, LPA, TIMELESS, HSPA8, FRS3, VAPB, DLK2, DDX54, PRKAG1, GRIN2B, PCNX1, MT4, TPM1, FGD1, N4BP3, LBR,
PPM1B, GP2, HOXD9, RELB, PAK2, ZNF556, WASHC3, SNF8, CCNB1, PACS1, PFKFB4, ZFP30, CDK6, ANP32B, CAND2, RNF10, MPC2, RLIG1, RNFT2, SULT4A1, CDX4, NOS3, BDH1, USP7, TRIM38
